Organism: Homo sapiens
Source: DSigDB
Evidence: expression signature from Connectivity Map microarrays

Down in MCF7 cells (2):
- LINC00273 (long independently transcribed non-coding RNA 273)
- LMNB1 (lamin B1)

Down in PC3 cells (1):
PIP5K1A

Compound: bupivacaine
